Organism: Homo sapiens
Source: Harmonizome dataset LINCS L1000 CMAP Signatures of Differentially Expressed Genes for Small Molecules
Set type: small molecule perturbation
Association: gene-small molecule associations by differential expression of gene following small molecule perturbation
Measurement: gene expression by L1000 assay

Increased expression (46):
1060P11.3 ADD3 AGR2 ALDH6A1 BIK CDC42 CEACAM6 CHPT1 CLDN18 CLIC3 COG2 CPVL CRIP1 CST3 CSTA CTSB CX3CR1 DDX3Y DKK1 EMP3 FOLR1 GMDS IL1RN KLF2 KRT4
MBNL2 MTA1 NAV3 NKX3-1 NPR3 PKM PKN2 PLAC8 PLEC RBKS S100A11 SLC39A4 SPRR3 SRSF6 SVIL TNFRSF10B TNPO1 TRIM16 YTHDF1 YWHAE ZBTB18

Decreased expression (62):
- RNASE1 (ribonuclease A family member 1, pancreatic)
- MAN1A1 (mannosidase alpha class 1A member 1)
- LXN (latexin)
- GULP1 (GULP PTB domain containing engulfment adaptor 1)
- SNX7 (sorting nexin 7)
- TRIM2 (tripartite motif containing 2)
- FHOD3 (formin homology 2 domain containing 3)
- TMSB15A (thymosin beta 15A)
- VAMP8 (vesicle associated membrane protein 8)
- EGFL6 (EGF like domain multiple 6)
- CPE (carboxypeptidase E)
- CCND2 (cyclin D2)
- PTGIS (prostaglandin I2 synthase)
- RAD51AP1 (RAD51 associated protein 1)
- TPD52 (tumor protein D52)
- DIPK1A (divergent protein kinase domain 1A)
- RAB21 (RAB21, member RAS oncogene family)
- CD40 (CD40 molecule)
- TMEM158 (transmembrane protein 158)
- INHBB (inhibin subunit beta B)
- DEPTOR (DEP domain containing MTOR interacting protein)
- IGL (immunoglobulin lambda locus)
- MECOM (MDS1 and EVI1 complex locus)
- SEPTIN10 (septin 10)
- PEG10 (paternally expressed 10)
- ST6GALNAC5 (ST6 N-acetylgalactosaminide alpha-2,6-sialyltransferase 5)
- CHGB (chromogranin B)
- CCN2 (cellular communication network factor 2)
- DHRS2 (dehydrogenase/reductase 2)
- DNMT3A (DNA methyltransferase 3 alpha)
- PIK3CA (phosphatidylinositol-4,5-bisphosphate 3-kinase catalytic subunit alpha)
- XIST (X inactive specific transcript)
- RFTN1 (raftlin, lipid raft linker 1)
- RTN1 (reticulon 1)
- THBS2 (thrombospondin 2)
- CD200 (CD200 molecule)
- TENT4A (terminal nucleotidyltransferase 4A)
- NCAM1 (neural cell adhesion molecule 1)
- LPAR6 (lysophosphatidic acid receptor 6)
- MFAP5 (microfibril associated protein 5)
- ZNF331 (zinc finger protein 331)
- ARMCX2 (armadillo repeat containing X-linked 2)
- CEP15 (centrosomal protein 15)
- DPYSL3 (dihydropyrimidinase like 3)
- POU2AF1 (POU class 2 homeobox associating factor 1)
- ACTG2 (actin gamma 2, smooth muscle)
- IGKV4-1 (immunoglobulin kappa variable 4-1)
- CHI3L1 (chitinase 3 like 1)
- CXCL13 (C-X-C motif chemokine ligand 13)
- IGHM (immunoglobulin heavy constant mu)
- DPP4 (dipeptidyl peptidase 4)
- EPB41L3 (erythrocyte membrane protein band 4.1 like 3)
- PEG3 (paternally expressed 3)
- ORM1 (orosomucoid 1)
- SPON1 (spondin 1)
- SDC1 (syndecan 1)
- ZFPM2 (zinc finger protein, FOG family member 2)
- DCN (decorin)
- LUM (lumican)
- HBB (hemoglobin subunit beta)
- FGFR2 (fibroblast growth factor receptor 2)
- QPCT (glutaminyl-peptide cyclotransferase)

Set: BRD-K49814456_2-{3-nitroanilino}-N-({5-nitro-2-furyl}methylene)acetohydrazide BRD-K73819439_A549_24.0_h_10.0_um
